LJP006 SKBR3 3H-OSI-027-3.33
Homo sapiens, Enrichr library LINCS L1000 Chem Pert

Set type: genes differentially expressed after treatment with a drug or compound
Resource: https://clue.io/

Up-regulated or higher (51):
ADD3 ALAS2 ALDH5A1 CAST CCL8 CCN2 CD55 CDKN1B CFI CLIC3 COMT CPVL DKK1 DLK1 DST EFEMP1 F13A1 FCGBP FN1 FOXJ3 FOXO3 GABRP GRB7 H2AC6 H3-3B
HBB HBD IFI27 IFITM1 IGF2BP3 KLF6 LAMB1 LGALS3BP LPAR1 MATN2 MBNL2 N4BP2L2 NEDD9 PLCB1 PLS3 PPBP RBP4 SERPINA3 SFRP1 SKAP2 SULT1A1 TFPI2 TNFSF10 TOP2A VCAN
XIST

Down-regulated or lower (20):
THAP12 TOX3 RPS6KA2 CDK2AP1 CDC25A AGR2 CXCL13 DDX3Y CLDN10 POLB HSPA1A DDX17 SGCB CHGB NXN CHD7 CEP15 NPTX2 RPS4Y1 SNAP25
